CPC014 HA1E 6H-s1173-10.0
Homo sapiens, Enrichr library LINCS L1000 Chem Pert

Set type: genes differentially expressed after treatment with a drug or compound
Resource: https://clue.io/

Up-regulated or higher (21):
EHD2, KIF18B, MLNR, RBMS1, ERG28, PTK2B, COCH, MBNL1, KCNF1, TRIM13, CYP2W1, ADH5, SNCA, KAZN, CBLL1, EPS8, AP2S1, DNAH3, EPS15, IL16, TBC1D1

Down-regulated or lower (40):
- CFLAR (CASP8 and FADD like apoptosis regulator)
- HLA-DMA (major histocompatibility complex, class II, DM alpha)
- IKBKE (inhibitor of nuclear factor kappa B kinase subunit epsilon)
- DRAM1 (DNA damage regulated autophagy modulator 1)
- GRM2 (glutamate metabotropic receptor 2)
- JADE2 (jade family PHD finger 2)
- CARTPT (CART prepropeptide)
- PTPN1 (protein tyrosine phosphatase non-receptor type 1)
- NALF2 (NALCN channel auxiliary factor 2)
- BZW1 (basic leucine zipper and W2 domains 1)
- EDRF1 (erythroid differentiation regulatory factor 1)
- ANXA11 (annexin A11)
- BTC (betacellulin)
- CEP290 (centrosomal protein 290)
- ARHGAP25 (Rho GTPase activating protein 25)
- NOP14-AS1 (NOP14 antisense RNA 1)
- EIF2B3 (eukaryotic translation initiation factor 2B subunit gamma)
- CHD7 (chromodomain helicase DNA binding protein 7)
- ABCA6 (ATP binding cassette subfamily A member 6)
- CD24 (CD24 molecule)
- ABCA5 (ATP binding cassette subfamily A member 5)
- COPZ1 (coat protein complex I subunit zeta 1)
- LINC01565 (long independently transcribed non-coding RNA 1565)
- SH3BP5 (SH3 domain binding protein 5)
- CYP4A11 (cytochrome P450 family 4 subfamily A member 11)
- HCG4 (HLA complex group 4)
- CACNB1 (calcium voltage-gated channel auxiliary subunit beta 1)
- CEP131 (centrosomal protein 131)
- API5 (apoptosis inhibitor 5)
- AQP1 (aquaporin 1 (Colton blood group))
- RAC2 (Rac family small GTPase 2)
- FBP2 (fructose-bisphosphatase 2)
- TMCO1 (transmembrane and coiled-coil domains 1)
- CARMIL1 (capping protein regulator and myosin 1 linker 1)
- ARRB2 (arrestin beta 2)
- FTSJ1 (FtsJ RNA 2'-O-methyltransferase 1)
- TIMM9 (translocase of inner mitochondrial membrane 9)
- HCN2 (hyperpolarization activated cyclic nucleotide gated potassium and sodium channel 2)
- ALX3 (ALX homeobox 3)
- ESS2 (ess-2 spliceosome associated protein)
